Organism: Homo sapiens
Source: Enrichr library LINCS L1000 Chem Pert
Set type: genes differentially expressed after treatment with a drug or compound
Resource: https://clue.io/

Up-regulated or higher (31):
- DAP (death associated protein)
- CMAS (cytidine monophosphate N-acetylneuraminic acid synthetase)
- GYG2 (glycogenin 2)
- ZNF287 (zinc finger protein 287)
- ERLIN1 (ER lipid raft associated 1)
- USP14 (ubiquitin specific peptidase 14)
- BNIP3L (BCL2 interacting protein 3 like)
- ADCY2 (adenylate cyclase 2)
- ASPN (asporin)
- GREM2 (gremlin 2, DAN family BMP antagonist)
- TGM2 (transglutaminase 2)
- SH3BP5 (SH3 domain binding protein 5)
- LIMCH1 (LIM and calponin homology domains 1)
- HNRNPA3 (heterogeneous nuclear ribonucleoprotein A3)
- GNL3L (G protein nucleolar 3 like)
- APOE (apolipoprotein E)
- PTK2B (protein tyrosine kinase 2 beta)
- BBLN (bublin coiled coil protein)
- TMEM63A (transmembrane protein 63A)
- DDX27 (DEAD-box helicase 27)
- KCNK5 (potassium two pore domain channel subfamily K member 5)
- C5 (complement C5)
- ZWILCH (zwilch kinetochore protein)
- DKC1 (dyskerin pseudouridine synthase 1)
- NOSIP (nitric oxide synthase interacting protein)
- ASPH (aspartate beta-hydroxylase)
- AIMP2 (aminoacyl tRNA synthetase complex interacting multifunctional protein 2)
- AHR (aryl hydrocarbon receptor)
- NUP62 (nucleoporin 62)
- PTPRB (protein tyrosine phosphatase receptor type B)
- ACKR4 (atypical chemokine receptor 4)

Down-regulated or lower (43):
- ADGRB1 (adhesion G protein-coupled receptor B1)
- ALDH9A1 (aldehyde dehydrogenase 9 family member A1)
- ALDOA (aldolase, fructose-bisphosphate A)
- ANKRD36BP2 (ankyrin repeat domain 36B pseudogene 2)
- APOC1 (apolipoprotein C1)
- ATP6V1D (ATPase H+ transporting V1 subunit D)
- BABAM2 (BRISC and BRCA1 A complex member 2)
- BAHD1 (bromo adjacent homology domain containing 1)
- BMP3 (bone morphogenetic protein 3)
- CCKBR (cholecystokinin B receptor)
- CCNB1 (cyclin B1)
- CCZ1 (CCZ1 vacuolar protein trafficking and biogenesis associated)
- CDC42 (cell division cycle 42)
- CDK5R1 (cyclin dependent kinase 5 regulatory subunit 1)
- CENPC (centromere protein C)
- CLEC1B (C-type lectin domain family 1 member B)
- DAXX (death domain associated protein)
- DPH5 (diphthamide biosynthesis 5)
- DUSP3 (dual specificity phosphatase 3)
- EHMT1 (euchromatic histone lysine methyltransferase 1)
- ELOVL5 (ELOVL fatty acid elongase 5)
- EML3 (EMAP like 3)
- H2BC8 (H2B clustered histone 8)
- HSPH1 (heat shock protein family H (Hsp110) member 1)
- IGHM (immunoglobulin heavy constant mu)
- ILK (integrin linked kinase)
- ISL1 (ISL LIM homeobox 1)
- ITPR1 (inositol 1,4,5-trisphosphate receptor type 1)
- KCNK10 (potassium two pore domain channel subfamily K member 10)
- KRT10 (keratin 10)
- MBOAT7 (membrane bound acylglycerophosphatidylinositol O-acyltransferase MBOAT7)
- MELK (maternal embryonic leucine zipper kinase)
- MMP1 (matrix metallopeptidase 1)
- NRF1 (nuclear respiratory factor 1)
- PAGR1 (PAXIP1 associated glutamate rich protein 1)
- PGRMC1 (progesterone receptor membrane component 1)
- PRAMEF11 (PRAME family member 11)
- PRG4 (proteoglycan 4)
- PSMA7 (proteasome 20S subunit alpha 7)
- RANBP9 (RAN binding protein 9)
- SEC61A2 (SEC61 translocon subunit alpha 2)
- ZNF232 (zinc finger protein 232)
- ZSCAN12 (zinc finger and SCAN domain containing 12)

Gene list: CPC014 HEPG2 6H-BRD-K04923131-10.0
